# Hand2 Target Networks Valve GSE94246 1

Organism: Mus musculus
Source: Enrichr library RNAseq Automatic GEO Signatures Mouse
Set type: genes differentially expressed between conditions of a GEO RNA-seq study

Up-regulated or higher (249):
A2m, Abcb6, Abcc1, Abhd18, Ace, Acer2, Acvrl1, Adgrl4, Adm, Adm2, Adora2a, Aebp1, Ak4, Aldoc, Ankrd1, Ankrd37, Anxa2, Anxa4, Apln, Aplnr, Aplp1, Arhgap12, Arhgef28, Arl4a, Arrdc3,
Ascl2, Atg9b, BC021891, Bcar1, Bend5, Bhlhe40, Bnip3, Bnip3l, Bnip3l-ps, C3, C9orf72, Ca12, Cacng3, Calca, Calcb, Calcoco1, Ccn2, Ccng2, Ccpg1, Cdh13, Cdh16, Cercam, Chac1, Prn, Ciart,
Clec14a, Clec1b, Clu, Cnppd1, Cox4i2, Coxfa4l2, Cpm, Ctsa, Cpn1, Cyp26a1, Cyp2s1, Depp1, Dhrs3, Dkk3, Dpp6, Dpysl5, Dusp26, Dusp4, Dusp6, Edn1, Eef2, Efhc1, Efna1, Egln3, Eif4a2,
Eif4b, Eno2, Epas1, Ero1a, Esam, Esm1, Espn, Fam124b, Fam169a, Fam184b, Fgf11, Fos, Frmd3, Fstl3, Gad1, Gfra2, Gipr, Gm11110, Gm18537, Gm4204, Gm5611, Gnb4, Gpi1, Gpr146, Gtf2e2,
Gucy1a1, Gys1, Gzf1, H2-K1, Hexa, Hexb, Hilpda, Hk2, Ier3, Igfbp3, Ikzf4, Ints6l, Irak2, Itpk1, Jarid2, Jmjd6, Kbtbd11, Kcne3, Kctd16, Kdm3a, Kdm5a, Kdr, Khnyn, Kit, Krt18,
Krt19, Lama3, Lgals3, Lims2, Matcap1, Me2, Mfge8, Mgarp, Mmp11, Mpp2, Mroh1, Mt1, Mthfd1l, Mturn, Mxi1, Myct1, Myzap, Nags, Nampt, Ndrg1, Ndrg2, Nedd9, Nek1, Nhlrc3, Nr4a1,
Nrn1, Nxph4, Ocln, Oit3, Olfm2, Osr1, P4ha1, P4ha2, Pakap, Pde2a, Pde4b, Pdgfb, Pdk1, Pdk4, Pfkfb3, Pfkl, Pfkp, Pgbd1, Pgk1, Pgm2, Pik3ip1, Plcxd1, Plekha2, Plk2, Plod2,
Plppr3, Porcn, Ppme1, Ppp1r3b, Ppp1r3c, Prcp, Prelid2, Prkab2, Prnd, Proser2, Prune2, Pygl, Rab39a, Rasl11b, Rasl12, Rassf1, Rcan1, Retreg1, Rgs11, Zfp36, Rnf19a, Rnf225, Robo4, Rora, S100a16,
Sdc4, Selenbp1, Sema3g, Serping1, Sgk1, Sh3bp4, Shmt2, Slc16a6, Slc2a3, Slc37a4, Slc44a2, Slc7a3, Sncb, Soat1, Sox7, Sparcl1, Spidr, St6galnac3, Stac2, Stc1, Stc2, Stmn4, Sun1, Tbl2, Tecrl,
Tes, Tet1, Tfpi, Thsd1, Ticam2, Tie1, Timp3, Tlcd3a, Tll1, Tmem63b, Tnfaip3, Tnfsf9, Tpd52, Trabd2b, Trib3, Trpc6, Txndc16, Upp1, Usp11, Vldlr, Vsnl1, Vstm5, Vwf, Zfp652

Down-regulated or lower (250):
8030423J24Rik, Acap1, Acot7, Acyp2, Adarb2, Adgrg6, Aldh1a3, Ammecr1, Antxr2, Arpc5l, Atox1, Atp5mc1, Aven, Bace2, Bbln, Bola1, Bola3, Ca3, Calm1, Casp8, Cav3, Ccdc124, Ccl2, Ccl7, Ccnd2,
Ccne1, Cd200, Cd53, Cdc25a, Cdc50c, Cdk2ap1, Cdkn1c, Cdo1, Cdr2, Cenpm, Cep89, Chrna1, Churc1, Clec4g, Clspn, Cmc2, Col26a1, Col3a1, Cthrc1, Cttnbp2, Cytl1, D130007C19Rik, Dhx29, Dnajb14, Dnph1,
Dok4, Dpy30, Dqx1, Ece1, Edf1, Efnb3, Elof1, Emp1, Entpd1, Eny2, Epha3, Erh, Faim, Fam111a, Fcmr, Fitm1, Flvcr1, Frem1, Furin, Glrx5, Gm10053, Cycs, Gm10182, Gm10251, Gm11410, Gm11942,
Gm15950, GM20390, GM20678, Gm21596, Gm2531, Gm29666, Gm4459, Gm5111, Gm6061, Gna15, Gngt2, Gpatch4, Gpr161, Gpx1, Gsta4, Gstp2, Gtf2a2, Gtf2h5, H2-T24, H2az1, Hand2, Hapln1, Heatr3, Hjv, Hmgcs2,
Hmgn2, Hmgn3, Hopx, Hpf1, Hsbp1l1, Hspb3, Hspe1-ps6, Igdcc3, Igfbpl1, Il1r1, Irx4, Itm2a, Jagn1, Josd2, Kctd12, Klf2, Klhl41, Lbh, Letm1, Lrig1, Lrrc17, Lsm7, Lsmem1, Lyset, Lyz1,
Lyz2, Manf, Map3k20, Med29, Metrn, Mlf1, Mllt1, Mov10l1, Mrap, Mrpl16, Mrpl20, Mrpl21, Mrpl36, Mrpl41, Mrps11, Mrps12, Mrps26, Msx1, mt-Atp6, mt-Co2, mt-Co3, mt-Cytb, mt-Nd1, mt-Nd2, mt-Nd3,
mt-Nd4, mt-Nd4l, mt-Nd5, mt-Nd6, Mt3, Mtrnr2l7, Myl2, Mylpf, Myo16, Myoz1, Nanog, Ndufaf2, Ndufaf4, Ndufaf8, Ndufs6, Nhp2, Nme1, Nme2, Nostrin, Nxt1, Olfml3, Pbld2, Pcdha4, Pclaf, Pcna,
Pcna-ps2, Pcp4l1, Pdzd8, Phf5a, Phlda2, Pinx1, Plac1, Pln, Pola1, Polr2i, Polr2l, Pop5, Popdc1, Popdc3, Ppih, Ppil3, Prkn, Prokr1, Prrt4, Psmb10, Psmb3, Rab19, Rab3il1, Rab5if, Raet1e,
Ranbp1, Rexo2, Rfc3, Riiad1, Rnd2, Sag, Rps19bp1, Rps27l, Sall3, Scube1, Sdf2l1, Sec11c, Sec61b, Sfrp5, Slc25a37, Slitrk5, Smdt1, Snai1, Snf8, Sox9, Srm, Srp9, STRA13, Tada2b, Tagln3,
Tapbpl, Me1, Tcf19, Timm10, Timp1, Tk1, Tlcd4, Tmem17, Tmem41a, Tomm5, Tppp3, Trib2, Tubb3, Twist1, Twist2, Txnrd1, Tyms, Uchl5, Unc13d, Usp1, Usp50, Wnt4, Zdhhc7, Zmynd19

Study: GSE94246
